Organism: Homo sapiens
Source: Harmonizome dataset CMAP Signatures of Differentially Expressed Genes for Small Molecules
Set type: small molecule perturbation
Association: gene-small molecule associations by differential expression of gene following small molecule perturbation
Measurement: gene expression by microarray

Increased expression (99):
ABCA2 ABCC3 ADAM22 ADAMTS12 ANXA2P3 ARNT ART1 ARVCF ATG10 ATXN3 BPIFA1 C1QTNF1 CACNA1H CAMSAP1 CD7 CEACAM3 CHI3L2 CHRNB2 CLCF1 CLEC11A CLIC5 CTDP1 CUL9 DCN DLL3
ELAC2 EMC1 EPHA1 FBXO41 FEZ1 FGF5 FGR FH FLJ20712 FLJ22184 FOSL1 FOXP3 FUT3 GFER GMPR GSK3A HPS1 IL2RG INHBE ITPKB KCNS1 KCTD17 KLHL25 LAMC2 LDLRAD4
LTBP4 MAL MAP2K5 MAP4 MEAK7 MTSS1 MXD4 NEDD4L NR6A1 ONECUT2 OR1F1 PACS1 PAX5 PCDHB12 PCSK6 PDE8B PITX1 PKNOX2 PLPPR2 POM121L2 POU2F3 PPP5C PRPH2 PTHLH RAD54L2
RBMS2 RGS12 RUFY3 S100A9 SGSH SLC2A5 SLCO1A2 SPAM1 STK10 STK24 SUPT6H TAGLN3 TGFB1 TJAP1 UBE3A UGT8 UTY VAC14 VDR ZBTB7A ZC3H3 ZC3H7B ZMIZ2 ZNF446

Decreased expression (100):
- ACTR8 (actin related protein 8)
- ADPRM (ADP-ribose/CDP-alcohol diphosphatase, manganese dependent)
- ANAPC2 (anaphase promoting complex subunit 2)
- APOLD1 (apolipoprotein L domain containing 1)
- ASH1L (ASH1 like histone lysine methyltransferase)
- BAGE (B melanoma antigen)
- BAX (BCL2 associated X, apoptosis regulator)
- BRIP1 (BRCA1 interacting DNA helicase 1)
- CASP3 (caspase 3)
- CCNT1 (cyclin T1)
- CCT6B (chaperonin containing TCP1 subunit 6B)
- CDK20 (cyclin dependent kinase 20)
- CLCN5 (Cl-/H+ antiporter 5)
- CRABP1 (cellular retinoic acid binding protein 1)
- CYP1A1 (cytochrome P450 family 1 subfamily A member 1)
- CYP26A1 (cytochrome P450 family 26 subfamily A member 1)
- DDA1 (DET1 and DDB1 associated 1)
- DEAF1 (DEAF1 transcription factor)
- DGKE (diacylglycerol kinase epsilon)
- DUSP2 (dual specificity phosphatase 2)
- EIF5A2 (eukaryotic translation initiation factor 5A2)
- ERCC4 (ERCC excision repair 4, endonuclease catalytic subunit)
- ERF (ETS2 repressor factor)
- ETAA1 (ETAA1 activator of ATR kinase)
- FAM204A (family with sequence similarity 204 member A)
- FAM30A (family with sequence similarity 30 member A)
- FBXO5 (F-box protein 5)
- FKBP10 (FKBP prolyl isomerase 10)
- FKBP5 (FKBP prolyl isomerase 5)
- GDPD3 (glycerophosphodiester phosphodiesterase domain containing 3)
- GLS2 (glutaminase 2)
- GNA13 (G protein subunit alpha 13)
- GTF2I (general transcription factor IIi)
- H1-0 (H1.0 linker histone)
- H2AC14 (H2A clustered histone 14)
- H3C6 (H3 clustered histone 6)
- HP1BP3 (heterochromatin protein 1 binding protein 3)
- HSD17B1 (hydroxysteroid 17-beta dehydrogenase 1)
- IDI2-AS1 (IDI2 antisense RNA 1)
- IRX4 (iroquois homeobox 4)
- KCNJ3 (potassium inwardly rectifying channel subfamily J member 3)
- KCTD20 (potassium channel tetramerization domain containing 20)
- KPTN (kaptin, actin binding protein)
- LGMN (legumain)
- LMNB1 (lamin B1)
- LRFN3 (leucine rich repeat and fibronectin type III domain containing 3)
- LYPD1 (LY6/PLAUR domain containing 1)
- MDM4 (MDM4 regulator of p53)
- METTL16 (methyltransferase 16, RNA N6-adenosine)
- MGC12488
- MINDY3 (MINDY lysine 48 deubiquitinase 3)
- MPDU1 (mannose-P-dolichol utilization defect 1)
- MSRA (methionine sulfoxide reductase A)
- MTMR6 (myotubularin related protein 6)
- MTNAP1 (mitochondrial nucleoid associated protein 1)
- MYL12A (myosin light chain 12A)
- MYL5 (myosin light chain 5)
- NFE2L3 (NFE2 like bZIP transcription factor 3)
- NME6 (NME/NM23 nucleoside diphosphate kinase 6)
- NPY1R (neuropeptide Y receptor Y1)
- NPY5R (neuropeptide Y receptor Y5)
- NUP62CL (nucleoporin 62 C-terminal like)
- PARD6B (par-6 family cell polarity regulator beta)
- PCDHA9 (protocadherin alpha 9)
- PCSK1N (proprotein convertase subtilisin/kexin type 1 inhibitor)
- PLCB3 (phospholipase C beta 3)
- PLEKHB1 (pleckstrin homology domain containing B1)
- PPDPF (pancreatic progenitor cell differentiation and proliferation factor)
- PRR3 (proline rich 3)
- PRSS16 (serine protease 16)
- PSENEN (presenilin enhancer, gamma-secretase subunit)
- RAB30 (RAB30, member RAS oncogene family)
- RANGRF (RAN guanine nucleotide release factor)
- RBM42 (RNA binding motif protein 42)
- RPS10P5 (ribosomal protein S10 pseudogene 5)
- SCYL2 (SCY1 like pseudokinase 2)
- SENP7 (SUMO specific peptidase 7)
- SIX1 (SIX homeobox 1)
- SLC46A3 (solute carrier family 46 member 3)
- SLC4A8 (solute carrier family 4 member 8)
- SMPD2 (sphingomyelin phosphodiesterase 2)
- SNORA21 (small nucleolar RNA, H/ACA box 21)
- SPRYD7 (SPRY domain containing 7)
- SSR3 (signal sequence receptor subunit 3)
- STK16 (serine/threonine kinase 16)
- TAF15 (TATA-box binding protein associated factor 15)
- TARP (TCR gamma alternate reading frame protein)
- TEAD3 (TEA domain transcription factor 3)
- TK1 (thymidine kinase 1)
- TMEM208 (transmembrane protein 208)
- TMEM209 (transmembrane protein 209)
- TRIM21 (tripartite motif containing 21)
- TSSC4 (tumor suppressing subtransferable candidate 4)
- UBXN8 (UBX domain protein 8)
- ULBP2 (UL16 binding protein 2)
- USP27X (ubiquitin specific peptidase 27 X-linked)
- VASH2 (vasohibin 2)
- ZBTB6 (zinc finger and BTB domain containing 6)
- ZMAT5 (zinc finger matrin-type 5)
- ZNF480 (zinc finger protein 480)

Set: seneciphylline-2797
